Organism: Homo sapiens
Source: Enrichr library LINCS L1000 Chem Pert
Set type: genes differentially expressed after treatment with a drug or compound
Resource: https://clue.io/

Up-regulated or higher (29):
CD163, CDH11, CDKN1B, CREB1, CXCL14, DEPP1, HILPDA, IGKV4-1, ITGBL1, JCHAIN, KRT17, LGALS1, LPL, MAGEA3, MAGEA6, OXTR, PDGFRA, PLAGL1, PSMD10, RGS1, RNASE1, SERINC3, SLC16A3, SPINK2, SRGN,
STAB1, TNFSF10, TNPO1, ZW10

Down-regulated or lower (25):
ZBTB18, BIN1, LRIG1, PCP4, DDX10, DES, TCL1A, G0S2, ANK2, TLCD3A, TRIB3, TNC, CSRP2, LCN2, PTGDS, TFF3, PEG10, ASNS, CD27, HACD1, CXCL1, DCLK1, PAX5, MS4A1, MTSS1

Set: LJP005 BT20 3H-BYL719-0.12
